Gene set: TAK-733_SHP-77
Species: Homo sapiens
Database: Harmonizome dataset Tahoe Therapeutics Tahoe 100M Perturbation Atlas
Description: TAK-733 perturbation in SHP-77 cell line (Tahoe Therapeutics)
Set type: drug perturbation
Association: gene-drug perturbation associations by differential expression of gene following drug perturbation
Measurement: gene expression by RNA-seq

Increased expression (100):
NDRG1 HUWE1 GPC6 NR3C1 ADARB2 NALF1 MYH9 SNTG1 RUNX1 RIMS2 SGIP1 TRIO NBEA VEGFA RPTOR IGFBP5 MACF1 CNKSR3 COL22A1 STC1 SNAP25 FAT1 SMYD3 TIPARP ST18
BACE2 P4HB GMDS GBE1 PABPC1 KIF26B TTC19 NCKAP5 SLC6A6 TSHZ2 HIVEP2 EEF2 RPH3AL DOCK5 ASIC2 AHRR STXBP5 MPRIP FNDC3A MYLIP ARFGEF3 CHGB SETX SIPA1L3 RUNX1T1
CNTNAP2 PARM1 SCG2 RNASE12 HSP90AB1 MAP1B ASPH PRKDC RORA SPTBN1 PITPNC1 EYA2 LRP5 RNF213 SRRM2 SMOC1 TANC2 GAREM1 INHBA PDE10A CEMIP2 GPC5 TRAPPC9 HSPA8 ANKH
EFNA5 KCNB2 PRG2 CAMK1D ACTG1 TBC1D22A ANKRD17 PELI2 CACNA1A AGO2 PSME4 KLHL29 GALNT2 NRG1 BIRC6 DST CPE XRCC5 SLC7A5 TXNRD1 APP SDK1 PDIA3 TPM3 SIK3

Decreased expression (100):
- PTMA (prothymosin alpha)
- MT2A (metallothionein 2A)
- FTL (ferritin light chain)
- PEG10 (paternally expressed 10)
- RPLP1 (ribosomal protein lateral stalk subunit P1)
- RPS21 (ribosomal protein S21)
- GAPDH (glyceraldehyde-3-phosphate dehydrogenase)
- HSPA5 (heat shock protein family A (Hsp70) member 5)
- ATP5F1E (ATP synthase F1 subunit epsilon)
- CALCA (calcitonin related polypeptide alpha)
- TMSB10 (thymosin beta 10)
- RPL26 (ribosomal protein L26)
- TOP2A (DNA topoisomerase II alpha)
- SLC7A2 (solute carrier family 7 member 2)
- S100A9 (S100 calcium binding protein A9)
- RPS8 (ribosomal protein S8)
- MIS18BP1 (MIS18 binding protein 1)
- RPL23 (ribosomal protein L23)
- G2E3 (G2/M-phase specific E3 ubiquitin protein ligase)
- RPS16 (ribosomal protein S16)
- RPS19 (ribosomal protein S19)
- RPL32 (ribosomal protein L32)
- RPS6 (ribosomal protein S6)
- CENPF (centromere protein F)
- UQCRB (ubiquinol-cytochrome c reductase binding protein)
- HMGB1 (high mobility group box 1)
- SMC4 (structural maintenance of chromosomes 4)
- RPL8 (ribosomal protein L8)
- NUCKS1 (nuclear casein kinase and cyclin dependent kinase substrate 1)
- UBB (ubiquitin B)
- HNRNPA2B1 (heterogeneous nuclear ribonucleoprotein A2/B1)
- RPL35 (ribosomal protein L35)
- RPLP2 (ribosomal protein lateral stalk subunit P2)
- RPS25 (ribosomal protein S25)
- RPL38 (ribosomal protein L38)
- RPL34 (ribosomal protein L34)
- RPS29 (ribosomal protein S29)
- RPL12 (ribosomal protein L12)
- TPT1 (tumor protein, translationally-controlled 1)
- RBM25 (RNA binding motif protein 25)
- NAP1L1 (nucleosome assembly protein 1 like 1)
- RPL36 (ribosomal protein L36)
- RPL17-C18orf32 (RPL17-C18orf32 readthrough)
- RPS24 (ribosomal protein S24)
- ARL6IP1 (ARL6 interacting reticulophagy regulator 1)
- HNRNPU (heterogeneous nuclear ribonucleoprotein U)
- RPL37 (ribosomal protein L37)
- OGA (O-GlcNAcase)
- RPL19 (ribosomal protein L19)
- GNAS (GNAS complex locus)
- ANAPC5 (anaphase promoting complex subunit 5)
- SGO2 (shugoshin 2)
- RPL11 (ribosomal protein L11)
- ISG15 (ISG15 ubiquitin like modifier)
- RPL36AL (ribosomal protein L36a like)
- RPL35A (ribosomal protein L35a)
- NUF2 (NUF2 component of NDC80 kinetochore complex)
- TENT5A (terminal nucleotidyltransferase 5A)
- COX4I1 (cytochrome c oxidase subunit 4I1)
- HMGB2 (high mobility group box 2)
- GSTP1 (glutathione S-transferase pi 1)
- RAD21 (RAD21 cohesin complex component)
- DEK (DEK proto-oncogene)
- RPS3 (ribosomal protein S3)
- IFI6 (interferon alpha inducible protein 6)
- WSB1 (WD repeat and SOCS box containing 1)
- RPS5 (ribosomal protein S5)
- RPL5 (ribosomal protein L5)
- MATR3 (matrin 3)
- TUBB4B (tubulin beta 4B class IVb)
- RPLP0 (ribosomal protein lateral stalk subunit P0)
- CDCA2 (cell division cycle associated 2)
- TXNIP (thioredoxin interacting protein)
- RPL7A (ribosomal protein L7a)
- RPL31 (ribosomal protein L31)
- ID1 (inhibitor of DNA binding 1)
- PSMA7 (proteasome 20S subunit alpha 7)
- RPS27A (ribosomal protein S27a)
- RPS11 (ribosomal protein S11)
- TAF1D (TATA-box binding protein associated factor, RNA polymerase I subunit D)
- NFIA (nuclear factor I A)
- KNL1 (kinetochore scaffold 1)
- TNRC6B (trinucleotide repeat containing adaptor 6B)
- ZNF292 (zinc finger protein 292)
- RPL37A (ribosomal protein L37a)
- SINHCAF (SIN3-HDAC complex associated factor)
- TPX2 (TPX2 microtubule nucleation factor)
- RPL30 (ribosomal protein L30)
- CHCHD2 (coiled-coil-helix-coiled-coil-helix domain containing 2)
- CAMTA1 (calmodulin binding transcription activator 1)
- RPS23 (ribosomal protein S23)
- RPS20 (ribosomal protein S20)
- KANTR (KANTR integral membrane protein)
- DNAJC1 (DnaJ heat shock protein family (Hsp40) member C1)
- RPL13A (ribosomal protein L13a)
- RPL36A (ribosomal protein L36a)
- PNISR (PNN interacting serine and arginine rich protein)
- RPS27 (ribosomal protein S27)
- COX6C (cytochrome c oxidase subunit 6C)
- KDM3A (lysine demethylase 3A)
